Organism: Homo sapiens
Source: Harmonizome dataset CMAP Signatures of Differentially Expressed Genes for Small Molecules
Set type: small molecule perturbation
Association: gene-small molecule associations by differential expression of gene following small molecule perturbation
Measurement: gene expression by microarray

Increased expression (99):
ABCC3, ABCF2, ADAM23, ADD2, AKAP11, AKAP7, ARID3B, C1orf105, CACNA1G, CACNA1I, CBL, CDK6, CDKN1C, CLDN5, CRAT, CUL7, CYP1A1, CYP1B1, CYP2W1, DACH1, DIO2, DNAI2, DNMT3A, DRC9, DRD2,
ELMO1, ENO3, FABP3, FAM30A, FCAR, FHL1, FLJ21369, FXR2, GAD2, GJA9, GPR153, HOXC8, ITGB8, KIAA0319L, KIF13A, KLK2, KRT17, LAMA4, LAMC2, LIMK2, LRIG1, LRP6, LTB4R, MADCAM1, MAGOH2P,
MAPK8IP3, MBD2, MDFI, MRTFA, MVB12B, NCAPH2, NELL2, NR2F1, OCA2, OR52A1, PAFAH2, PAIP2B, PCDH17, PCNX2, PDE4DIP, PIK3CD, PKNOX2, PLCL2, PML, POFUT1, POMT2, PPP1R37, PTGDS, RANBP10, REC8,
RER1, RERE, RETN, RNASE2, SLC1A4, SLC25A37, SLC2A11, SMIM8, SNAPC5, STOML1, SYMPK, SYT12, TAFAZZIN, TBC1D19, TBC1D2B, TCF3, TNFRSF25, TP53I11, TRIM68, TRPM8, UTS2, VAV2, ZC3H13, ZNF589

Decreased expression (97):
ADGRE5, ADPRM, ALOX12P2, ASH1L, ATP11B, BCORL1, BIRC7, CAMKMT, CAMTA1, CAPN5, CASP3, CBR3, CBX7, CHAC1, CHKB, CLCF1, CRELD1, DDIT3, DGKE, DHX35, EXD3, FGF23, FKBP14, FURIN, GABPA,
GABRB2, GINS4, GIT1, GPR87, GRPR, GTF2I, H3C2, H4C4, HGSNAT, HOXA5, IGSF1, INCENP, JMJD4, KAZALD1, KLF11, LIN7A, LRIG2, LSM14B, LY6G6C, MCOLN3, MECR, MKNK1, MORC3, MOSPD3, MRPL44,
MTERF1, MUM1, MVD, NIPAL2, NKX3-2, NOCT, NRSN2, OR7E47P, P3H1, PALS2, PDIA3, PLA2G3, PLIN3, PODXL2, PPP1R13L, PPT2, RFTN1, RIN1, RIPK1, RNF122, RNF126P1, RPL10L, S100A4, SHPK, ST3GAL5,
STEEP1, TANC2, TBC1D12, TESC, TMEM260, TRMT2A, TUBA3C, UNC119, USB1, USP27X, WDR25, XAB2, YIF1B, ZDHHC14, ZNF205, ZNF250, ZNF254, ZNF329, ZNF34, ZNF394, ZNF675, ZSCAN26

Set: zoxazolamine-2625
